Set: BRD-A61470182_N-FORMYLMETHIONYLALANINE_HA1E_6.0_h_10.0_um
Species: Homo sapiens
Database: Harmonizome dataset LINCS L1000 CMAP Signatures of Differentially Expressed Genes for Small Molecules
Set type: small molecule perturbation
Association: gene-small molecule associations by differential expression of gene following small molecule perturbation
Measurement: gene expression by L1000 assay

Increased expression (60):
- SULF1 (sulfatase 1)
- SOCS2 (suppressor of cytokine signaling 2)
- AZGP1 (alpha-2-glycoprotein 1, zinc-binding)
- GUCY1A1 (guanylate cyclase 1 soluble subunit alpha 1)
- MB (myoglobin)
- TNFRSF21 (TNF receptor superfamily member 21)
- BMP4 (bone morphogenetic protein 4)
- TFAP2A (transcription factor AP-2 alpha)
- ACP3 (acid phosphatase 3)
- FGL2 (fibrinogen like 2)
- GNA15 (G protein subunit alpha 15)
- ITGA4 (integrin subunit alpha 4)
- HLA-DRA (major histocompatibility complex, class II, DR alpha)
- HPRT1 (hypoxanthine phosphoribosyltransferase 1)
- JCHAIN (joining chain of multimeric IgA and IgM)
- IGFBP5 (insulin like growth factor binding protein 5)
- SPON2 (spondin 2)
- DNAJA3 (DnaJ heat shock protein family (Hsp40) member A3)
- RTN2 (reticulon 2)
- EREG (epiregulin)
- MSMO1 (methylsterol monooxygenase 1)
- IGL (immunoglobulin lambda locus)
- NOL3 (nucleolar protein 3)
- CPE (carboxypeptidase E)
- RNASE6 (ribonuclease A family member 6)
- CPB1 (carboxypeptidase B1)
- CD74 (CD74 molecule)
- SOD2 (superoxide dismutase 2)
- 1060P11.3
- IGFBP2 (insulin like growth factor binding protein 2)
- TBX3 (T-box transcription factor 3)
- HLA-DQA1 (major histocompatibility complex, class II, DQ alpha 1)
- PDE4B (phosphodiesterase 4B)
- LPAR6 (lysophosphatidic acid receptor 6)
- PPP1R3C (protein phosphatase 1 regulatory subunit 3C)
- MSMB (microseminoprotein beta)
- CRABP1 (cellular retinoic acid binding protein 1)
- MEIS2 (Meis homeobox 2)
- SAMSN1 (SAM domain, SH3 domain and nuclear localization signals 1)
- CD163 (CD163 molecule)
- GLIPR1 (GLI pathogenesis related 1)
- SAT1 (spermidine/spermine N1-acetyltransferase 1)
- KRT19 (keratin 19)
- MAPK1IP1L (mitogen-activated protein kinase 1 interacting protein 1 like)
- TYROBP (transmembrane immune signaling adaptor TYROBP)
- PTGS1 (prostaglandin-endoperoxide synthase 1)
- PAGE4 (PAGE family member 4)
- SPARCL1 (SPARC like 1)
- RGS2 (regulator of G protein signaling 2)
- PDLIM3 (PDZ and LIM domain 3)
- NGRN (neugrin, neurite outgrowth associated)
- ISOC1 (isochorismatase domain containing 1)
- C1QA (complement C1q A chain)
- PIK3CA (phosphatidylinositol-4,5-bisphosphate 3-kinase catalytic subunit alpha)
- PLIN2 (perilipin 2)
- TMEM158 (transmembrane protein 158)
- A2M (alpha-2-macroglobulin)
- CD52 (CD52 molecule)
- PLA2G4A (phospholipase A2 group IVA)
- C1QB (complement C1q B chain)

Decreased expression (46):
ALCAM, ALDOA, ANK3, AQP3, ATP6V0E2, CALML3, CDH2, CTSH, CXCL14, CYTL1, DEFB1, DEGS1, DMAC2L, FABP5, FBXL12, FLNA, FOLR1, GOLGA8A, HOXC6, HPGD, IFI27, IL6R, KRT14, LGALS3BP, MAB21L2,
NPC2, PI3, PSMB8, PSMD10, QKI, RCAN1, S100A2, S100A7, SCAND1, SECISBP2L, SFRP1, SLPI, SPRR1A, SRRM2, TAP1, TCF4, TFAP2B, TMEM45A, TNFRSF10B, TOB1, UGT2B28
